Gene set: guanabenz-2045
Species: Homo sapiens
Database: Harmonizome dataset CMAP Signatures of Differentially Expressed Genes for Small Molecules
Set type: small molecule perturbation
Association: gene-small molecule associations by differential expression of gene following small molecule perturbation
Measurement: gene expression by microarray

Increased expression (99):
ABHD3, ADISSP, ADK, AMBRA1, AMFR, ANKRD12, AVPR1B, AZI2, BCLAF1, BICD1, BLZF1, BMAL1, BSCL2, CACNA1A, CCPG1, CD164, CD68, CDK17, CDKN2C, CEACAM5, CETN1, CPOX, CTRC, CTSS, CUL4A,
CYB561, CYP2D6, DCPH1, DTWD1, EEIG1, EGR2, EGR3, EID1, EIF4E, ELMO2, GABPB1, GTF2F2, GUSBP3, H4C11, HBB, HGF, HTATIP2, IDS, INPP4A, ITM2B, KBTBD4, KRIT1, LAMP2, LENEP, LIN7C,
LOC202181, LSM5, MEX3C, MFSD11, MINDY3, MIR9-1HG, MORC3, NUDT2, PBXIP1, PEX16, PIDD1, PNRC1, PPM1B, PPP1CB, PRELID3B, PTCRA, QPCT, RB1, RP2, RPL23AP32, RPL27A, RPL7, RPS2, RPS6KB1, RWDD3,
RXYLT1, SCAF4, SEC23B, SIAH1, SKIC3, SLC2A3, SMC4, SOCS5, STAG2, STEEP1, SUZ12P1, TCF3, TES, TIA1, TJP2, TMA16, TOPORS, UGDH, WASL, WDHD1, ZEB2, ZIM2, ZNF280D, ZNF426

Decreased expression (99):
STAC, HRAS, TAF4B, SCN10A, YY2, ALPK1, PIK3C2B, MLYCD, RNF123, KLHL26, KPTN, MXRA8, NPPA, CHST4, ORC3, SRRD, HYAL2, NFS1, CBR1, UNC93B1, FAF1, CA9, EFL1, WDR46, WNT10B,
MON1B, FMOD, B3GNT2, TAF12, POGLUT2, CTSL, ABHD17B, PCSK7, LIN7A, BCL7C, OR1F1, CDIP1, CD248, BAHCC1, SUPV3L1, OR2S2, AAAS, KIFAP3, NVL, SMG9, ZBED1, POLR3K, POR, RNF220, PIGL,
DHX38, P2RY6, MICALL2, STAR, NSMF, RIC8A, GPS1, SLC5A5, MTREX, PMEL, PCYT2, TMED1, GSTM5, GPR21, MRM1, CD1A, THEM6, COG7, ADM2, MAPK3, TEFM, ODF2, FSTL3, SLC7A5, ACADS,
ZNF767P, AXIN1, ZC3H3, SGK2, FAM50B, TMEM242, ETV6, SPRY1, ADGRE2, FUZ, MFSD12, FGF4, SLC39A1, RBMS3, PACC1, CHRNB2, CHRNA2, CCZ1, NOL6, LUC7L, DDX31, FAM174C, ARMC6, SDF2L1
